# CPC006 HT29 6H-BRD-K86574132-48.0

Organism: Homo sapiens
Source: Enrichr library LINCS L1000 Chem Pert
Set type: genes differentially expressed after treatment with a drug or compound
Resource: https://clue.io/

Up-regulated or higher (67):
- AAK1 (AP2 associated kinase 1)
- ACSF2 (acyl-CoA synthetase family member 2)
- ACTG1 (actin gamma 1)
- ADCY2 (adenylate cyclase 2)
- ADH5 (alcohol dehydrogenase 5 (class III), chi polypeptide)
- AMT (aminomethyltransferase)
- AMZ2 (archaelysin family metallopeptidase 2)
- ANP32A (acidic nuclear phosphoprotein 32 family member A)
- APOE (apolipoprotein E)
- ARID5A (AT-rich interaction domain 5A)
- ASRGL1 (asparaginase and isoaspartyl peptidase 1)
- BTF3P11 (basic transcription factor 3 pseudogene 11)
- C2CD5 (C2 calcium dependent domain containing 5)
- CASKIN2 (CASK interacting protein 2)
- CBLL1 (Cbl proto-oncogene like 1)
- CCL25 (C-C motif chemokine ligand 25)
- CDC14A (cell division cycle 14A)
- CDC14B (cell division cycle 14B)
- CDH3 (cadherin 3)
- CDHR1 (cadherin related family member 1)
- CEP76 (centrosomal protein 76)
- CFH (complement factor H)
- COL4A3 (collagen type IV alpha 3 chain)
- CPD (carboxypeptidase D)
- CRTC3 (CREB regulated transcription coactivator 3)
- CRY2 (cryptochrome circadian regulator 2)
- DCAF10 (DDB1 and CUL4 associated factor 10)
- DHX9 (DExH-box helicase 9)
- DRD2 (dopamine receptor D2)
- EDA (ectodysplasin A)
- EIF4B (eukaryotic translation initiation factor 4B)
- EPHA3 (EPH receptor A3)
- ERC2 (ELKS/RAB6-interacting/CAST family member 2)
- FBXL12 (F-box and leucine rich repeat protein 12)
- FGF14 (fibroblast growth factor 14)
- FN1 (fibronectin 1)
- GAR1 (GAR1 ribonucleoprotein)
- GYS1 (glycogen synthase 1)
- HOMER2 (homer scaffold protein 2)
- IDUA (alpha-L-iduronidase)
- ITGA5 (integrin subunit alpha 5)
- JUN (Jun proto-oncogene, AP-1 transcription factor subunit)
- MNAT1 (MNAT1 component of CDK activating kinase)
- OR2B2 (olfactory receptor family 2 subfamily B member 2)
- PAX4 (paired box 4)
- PLCE1 (phospholipase C epsilon 1)
- PLSCR2 (phospholipid scramblase 2)
- PLSCR4 (phospholipid scramblase 4)
- PLXDC1 (plexin domain containing 1)
- PLXNA1 (plexin A1)
- PODXL (podocalyxin like)
- POLR3F (RNA polymerase III subunit F)
- PRKAG2 (protein kinase AMP-activated non-catalytic subunit gamma 2)
- PROS1 (protein S)
- PTK2B (protein tyrosine kinase 2 beta)
- RFPL2 (ret finger protein like 2)
- RFX1 (regulatory factor X1)
- RPL31 (ribosomal protein L31)
- SLC22A1 (solute carrier family 22 member 1)
- SLC29A1 (solute carrier family 29 member 1 (Augustine blood group))
- SLC30A10 (solute carrier family 30 member 10)
- SLC38A7 (solute carrier family 38 member 7)
- SNCA (synuclein alpha)
- STX1A (syntaxin 1A)
- TCERG1 (transcription elongation regulator 1)
- TRIM13 (tripartite motif containing 13)
- TRPM3 (transient receptor potential cation channel subfamily M member 3)

Down-regulated or lower (14):
- AKAP13 (A-kinase anchoring protein 13)
- ASIC2 (acid sensing ion channel subunit 2)
- ATP6V1D (ATPase H+ transporting V1 subunit D)
- AURKA (aurora kinase A)
- CEP135 (centrosomal protein 135)
- GOLPH3 (golgi phosphoprotein 3)
- HFE (homeostatic iron regulator)
- HROB (homologous recombination factor with OB-fold)
- LDAH (lipid droplet associated hydrolase)
- MPP3 (MAGUK p55 scaffold protein 3)
- PPIL2 (peptidylprolyl isomerase like 2)
- RPN1 (ribophorin I)
- TUBB6 (tubulin beta 6 class V)
- ZSCAN2 (zinc finger and SCAN domain containing 2)
